Organism: Homo sapiens
Source: Harmonizome dataset NIBR DRUG-seq U2OS MoA Box Gene Expression Profiles
Set type: drug perturbation
Association: gene-drug perturbation associations by differential expression of gene following drug perturbation
Measurement: gene expression by RNA-seq

Increased expression (16):
- RPS29 (ribosomal protein S29)
- RPL37 (ribosomal protein L37)
- RPS16 (ribosomal protein S16)
- RPS28 (ribosomal protein S28)
- COX6C (cytochrome c oxidase subunit 6C)
- RPS17 (ribosomal protein S17)
- AKR1B10 (aldo-keto reductase family 1 member B10)
- ANAPC11 (anaphase promoting complex subunit 11)
- RPL27A (ribosomal protein L27a)
- C12orf57 (chromosome 12 open reading frame 57)
- RPL39 (ribosomal protein L39)
- TIMM8B (translocase of inner mitochondrial membrane 8 homolog B)
- ZNF90 (zinc finger protein 90)
- SUPT4H1 (SPT4 homolog, DSIF elongation factor subunit)
- OXTR (oxytocin receptor)
- FOXP1 (forkhead box P1)

Decreased expression (11):
- DHRS2 (dehydrogenase/reductase 2)
- TPST2 (tyrosylprotein sulfotransferase 2)
- TSHZ3 (teashirt zinc finger homeobox 3)
- WDR45B (WD repeat domain 45B)
- TRIM3 (tripartite motif containing 3)
- ID1 (inhibitor of DNA binding 1)
- LCOR (ligand dependent nuclear receptor corepressor)
- LYPD1 (LY6/PLAUR domain containing 1)
- MAP3K14 (mitogen-activated protein kinase kinase kinase 14)
- MEIS3 (Meis homeobox 3)
- TRADD (TNFRSF1A associated via death domain)

Gene list: AA-62-OC45_1uM
Dose=1uM (Novartis)
